Organism: Homo sapiens
Source: BioGRID ORCS
Library: Toronto Knockout version 3 (TKOv3) (CRISPRn, knockout, Cas9)
Format: Pool, positive and negative selection
Genes scored: 17298
Analysis: DrugZ
Hit criterion: Score.1 (Z-score) < -3.0 OR Score.1 (Z-score) > 6.0
Study: Olivieri M (2020), PMID 32649862

Hits (67):
- SLC18B1 (solute carrier family 18 member B1): Z-score -27.4
- PUM1 (pumilio RNA binding family member 1): Z-score -7.96
- CNBP (CCHC-type zinc finger nucleic acid binding protein): Z-score -6.86
- ATG9A (autophagy related 9A): Z-score -6.52
- YPEL5 (yippee like 5): Z-score -6.29
- WDR26 (WD repeat domain 26): Z-score -5.86
- BAP1 (BRCA1 associated deubiquitinase 1): Z-score -5.81
- USP7 (ubiquitin specific peptidase 7): Z-score -5.57
- SAMD1 (sterile alpha motif domain containing 1): Z-score -5.23
- PDCD10 (programmed cell death 10): Z-score -5.01
- RB1CC1 (RB1 inducible coiled-coil 1): Z-score -4.69
- FMC1-LUC7L2 (FMC1-LUC7L2 readthrough): Z-score -4.67
- MAPK1 (mitogen-activated protein kinase 1): Z-score -4.66
- RAB18 (RAB18, member RAS oncogene family): Z-score -4.62
- UBE2H (ubiquitin conjugating enzyme E2 H): Z-score -4.56
- ATG101 (autophagy related 101): Z-score -4.49
- CAB39 (calcium binding protein 39): Z-score -4.43
- MEMO1 (mediator of cell motility 1): Z-score -4.4
- HRAS (HRas proto-oncogene, GTPase): Z-score -4.39
- PDS5A (PDS5 cohesin associated factor A): Z-score -4.3
- CAPZA1 (capping actin protein of muscle Z-line subunit alpha 1): Z-score -4.17
- ACTB (actin beta): Z-score -4.15
- XRN1 (5'-3' exoribonuclease 1): Z-score -4.14
- MNS1 (meiosis specific nuclear structural 1): Z-score -4.05
- H2AZ1 (H2A.Z variant histone 1): Z-score -3.99
- CSNK2A2 (casein kinase 2 alpha 2): Z-score -3.98
- CDYL (chromodomain Y like): Z-score -3.83
- DMAP1 (DNA methyltransferase 1 associated protein 1): Z-score -3.78
- CCM2 (CCM2 scaffold protein): Z-score -3.73
- GABPB1 (GA binding protein transcription factor subunit beta 1): Z-score -3.71
- DHX36 (DEAH-box helicase 36): Z-score -3.69
- CCNC (cyclin C): Z-score -3.68
- PHIP (PHIP subunit of CUL4-Ring ligase complex): Z-score -3.62
- TONSL (tonsoku like, DNA repair protein): Z-score -3.62
- CRYBA4 (crystallin beta A4): Z-score -3.6
- CAND1 (cullin associated and neddylation dissociated 1): Z-score -3.6
- MAEA (macrophage erythroblast attacher, E3 ubiquitin ligase): Z-score -3.58
- LRRC71 (leucine rich repeat containing 71): Z-score -3.57
- PCGF1 (polycomb group ring finger 1): Z-score -3.53
- MIB1 (MIB E3 ubiquitin protein ligase 1): Z-score -3.53
- CYRIB (CYFIP related Rac1 interactor B): Z-score -3.52
- KRTAP10-3 (keratin associated protein 10-3): Z-score -3.48
- KIR3DL1 (killer cell immunoglobulin like receptor, three Ig domains and long cytoplasmic tail 1): Z-score -3.43
- WIPI2 (WD repeat domain, phosphoinositide interacting 2): Z-score -3.42
- IRF2 (interferon regulatory factor 2): Z-score -3.4
- EPC1 (enhancer of polycomb 1): Z-score -3.36
- UTP4 (UTP4 small subunit processome component): Z-score -3.36
- TAOK1 (TAO kinase 1): Z-score -3.31
- USP9X (ubiquitin specific peptidase 9 X-linked): Z-score -3.24
- TBC1D20 (TBC1 domain family member 20): Z-score -3.24
- B4GALT7 (beta-1,4-galactosyltransferase 7): Z-score -3.23
- IBTK (inhibitor of Bruton tyrosine kinase): Z-score -3.23
- MOSPD2 (motile sperm domain containing 2): Z-score -3.2
- MCOLN1 (mucolipin TRP cation channel 1): Z-score -3.12
- COL7A1 (collagen type VII alpha 1 chain): Z-score -3.12
- BRAP (BRCA1 associated protein): Z-score -3.1
- ARIH2 (ariadne RBR E3 ubiquitin protein ligase 2): Z-score -3.06
- DCP2 (decapping mRNA 2): Z-score -3.04
- DRG2 (developmentally regulated GTP binding protein 2): Z-score -3.04
- MBTPS1 (membrane bound transcription factor peptidase, site 1): Z-score 6.14
- SLC12A9 (solute carrier family 12 member 9): Z-score 6.39
- GET1 (guided entry of tail-anchored proteins factor 1): Z-score 6.44
- ATP6AP1 (ATPase H+ transporting accessory protein 1): Z-score 6.68
- GET3 (guided entry of tail-anchored proteins factor 3, ATPase): Z-score 6.76
- MBTPS2 (membrane bound transcription factor peptidase, site 2): Z-score 7.02
- ATP6AP2 (ATPase H+ transporting accessory protein 2): Z-score 8.03
- WDR7 (WD repeat domain 7): Z-score 8.36

Screen: Increased/decreased drug resistance in hTERT-RPE1, Phen-DC3 1.0 µM
KO of genes with a negative Z-score confers sensitivity to drug KO of genes with a positive Z-score confers resistance to drug
Cells: hTERT-RPE1 (Retinal Pigment Epithelium Cell Line)
Setup: Drug Exposure, 18 Days, Phen-DC3 1.0 µM
Phenotype: response to chemicals
